Organism: Homo sapiens
Source: Harmonizome dataset LINCS L1000 CMAP Chemical Perturbation Consensus Signatures
Set type: small molecule perturbation
Association: gene-small molecule associations by differential expression of gene following small molecule perturbation
Measurement: gene expression by L1000 assay

Increased expression (202):
CHD9, VPS13C, SUPT7L, RPS27L, STAU2, MAGI1, DELE1, ASXL2, SETD6, FKTN, ARFGEF2, KCNK1, RNF39, DCLRE1C, UNC45A, PIEZO2, PEX12, COX7C, APOLD1, RPL6, FTO, NOL8, TIA1, REV1, WDFY3,
DDX5, BICD1, SGPL1, LSM6, GSTCD, PMS1, DCPH1, ATR, COQ9, ZNF12, TMEM260, FMR1, PURA, DPY19L1, DCTN6, HNRNPA3, TSEN2, SIAH1, LIMS1, PHIP, CDKN1B, IL20RA, SPINK5, BEX1, INTS9,
GABPB1, LIG3, LSM5, KIF5A, PGAP1, MSANTD2, TUBGCP4, FZD1, PCBD1, ENTPD4, TGIF1, PSMD7, HFE, ZNF770, FPGT, BAZ2B, FAM13B, ADGRL3, TRMT13, ETV1, MRPS30, SS18, NF1, PMCH, PGRMC1,
RTCA, SPG11, CCDC91, RXYLT1, HOXB7, PIGN, ARID5B, DNAJC24, UGP2, NEMF, RPL37, IER3IP1, PSME3IP1, EXOG, CLIP1, ZNF236, TBC1D19, GSTK1, GAREM1, MOCS1, TAF1D, ATXN2, POLA1, NFYB, RWDD3,
AP5M1, TEFM, LIPT1, TXNL1, TLK1, GTF2H2B, PBK, NUDT13, RPS15, TASOR, DMAC2L, OPRPN, RPL26, RPS25, CCKAR, ZNF623, ANKRA2, TLR2, SERINC5, CEP83, KHDRBS3, ZFP30, AKAP8, ADAM12, CYP2C18,
NUP93, CNOT7, HHAT, BMPR1A, EIF4G2, PTPN2, ARHGAP15, PCDHA9, CIAPIN1, FAM174B, RPL15, KBTBD2, COX7A2, CRYBG3, KAT6B, PDE3B, ARL5A, TRIM66, MRE11, ZBTB44, NIPSNAP3B, PRDM10, SEC24C, SLC19A3, SUCLG2,
THG1L, MTUS1, TMEFF1, RALGPS2, ATRX, TRIM32, LRCH3, TOX, GATAD1, HMBOX1, ATP5PB, C1GALT1C1, SPRY2, ZNF652, LAMA2, NBEA, LEPROTL1, ZBTB1, TRIM9, HOXA10, KLHL28, INVS, ZNF84, MOCOS, SUCLA2,
LINC00667, RUFY3, KCNJ2, UBFD1, ZNF14, AGA, EPB41L3, TTC33, TTC31, SOX4, DCHS1, NDUFAF4, LRCH1, MORC4, OR10H3, NUDT9, PCLAF, RAN, TRMT61B, ALDH5A1, EBLN2, MARCKS, CMAS, HSPA4L, VPS4B,
CH25H, PON2

Decreased expression (316):
KDM5B, HTR6, YKT6, CTNNBIP1, AP2S1, DGKZ, S100A5, CCDC85B, SAC3D1, LLGL1, TUBGCP2, POLR2L, PPP1R2C, SLC9A1, CPNE7, GFI1B, UBE2S, PROP1, LIMS2, ADISSP, TRIM17, DNM2, VCX2, PKD1, TRIM46,
GHRH, NTN3, EHBP1L1, UCP3, EHD1, PADI4, MAP2K3, NIPAL3, DEXI, RRAGA, PRUNE1, CLTCL1, MIIP, CD7, ASIC3, MBD3, RECQL4, DRAP1, GTF2A1, ADAMTS7, GYS1, BBLN, NOC2L, FAM117A, CCDC33,
ASB6, AKT2, SLC1A5, HIF3A, RBM38, SSNA1, MAGEB2, NCAPH2, ST3GAL5, HIRA, SLC7A5, EXTL1, CAPN1, ZER1, CRYBB2, ACTN1, AGAP2, HDAC2, TOMM40, MAP2K2, OTUD7B, LDHC, GUK1, RHAG, MYL1,
DTX3, G6PD, SGCA, AMBN, TBX21, ACTL7B, KCTD5, POFUT2, HK1, ABCA7, IFI30, CFAP410, ASMT, FGFR3, POU2F2, CD300C, GYPA, SIX5, CDC34, KCNQ4, P3H2, KRI1, SLC2A8, TSPAN4, APBB1IP,
MED9, PITPNM1, TMEM132A, AHSP, CYTH1, KDELR2, FOXE3, SLC16A3, RDH8, ISOC2, ACTN3, H1-2, A4GALT, SGTA, SSBP3, RPS6KB2, TMEM158, REEP2, RAC2, POLB, ERCC2, PKMYT1, CLCN1, GALNT3, AIRE,
DAPK3, MAP4K2, TMCC2, ZFPL1, IL23A, ARFGAP3, SLC14A1, MAST3, PRKCSH, NKX2-8, BARX1, SRF, UCP1, ALPG, ATP13A2, SLC25A22, IFT122, ATAD3A, ABHD17A, OXCT2, PTK7, OBSCN, PCBP3, PLPPR2, CLSTN1,
NFIX, SMG7-AS1, SEMA6C, OGFOD2, SLC37A4, GALE, P2RX2, SLC6A8, RUVBL2, C11orf24, MEPE, SELENOW, PMM1, PEX16, NCF1C, WRAP53, PLPPR3, NPAS1, PRSS50, XAB2, MNX1, POLE, ATP5F1D, TGFB2, PNPLA2,
TAB1, GSK3A, MMP17, SIPA1, APOBEC2, SLC4A3, UBN1, ONECUT2, RS1, PIP5K1A, INTS1, ELK1, MVD, LRIT1, U2AF1, DUSP26, ACTL6B, GPR37L1, TATDN2, OSM, AP5Z1, NRGN, SREBF2, IGF2BP1, SRPK3,
TMED3, GDF2, POLD1, HOXC8, UBXN6, CLDN9, CAPZB, HNRNPUL2, CDH15, HBQ1, TFAP2B, MIR600HG, WDR62, TEF, XRCC3, B4GALT1, RIC8A, PLA2G15, KIAA0930, PORCN, SEC13, NPPA, CSF2, KCNG1, CNKSR1,
CLUH, EPB42, CYB5R3, C1orf159, FURIN, FAM171A1, EMILIN1, CORT, TBC1D17, ARR3, CCND3, KEL, ZNF335, NTN1, ARPC1B, GRAP, CCNE1, SLC4A1, LRP3, IRF2BP1, PITX3, ABHD8, PRR14, POLD2, CDA,
PIEZO1, NSMF, SAE1, SNTG2, RAB3IL1, KLHL21, SNTA1, ST6GALNAC4, STIM1, PCSK1N, FTCD, PCYT2, UBTD1, RXRA, CLDN7, TOP3B, SPINT2, GP9, KRT3, RGS14, PSMD13, RNF126, TCL6, SYN3, ALAS2,
PTPA, CLK3, ADGRG3, CDC37, RSPH14, AZU1, UROS, EEF1A2, GIPC1, BOK, GNRH2, FOLR3, SYP, KCNH2, ADAMTS13, RASGRP2, CNNM1, TESPA1, INPP5J, NAXD, CHRNG, PDLIM7, OAZ2, ARHGEF28, PLD3,
TAOK2, ZNF408, CACNA1C, DNAH6, CLIC3, PPP1CA, SLC52A1, RHCE, PPM1G, TARDBP, CASS4, GPC1, DNAJC4, CARS1, ILK, LSS

Set: BRD-K20199304
